# CPC014 SKB 24H-BRD-K50140147-10.0

Organism: Homo sapiens
Source: Enrichr library LINCS L1000 Chem Pert
Set type: genes differentially expressed after treatment with a drug or compound
Resource: https://clue.io/

Up-regulated or higher (73):
ADAM11, ADCYAP1, ADRB3, AGTPBP1, ALOX5AP, APOBEC3A, APOBEC3B, APRT, ASCC3, BCAP29, BHLHE40, BICD2, BRAP, C2orf72, CACTIN, CAD, CAPN1, CASP6, CCNF, CDH2, CFH, CHIC2, COMT, CYP1A2, DAPK1,
DDX52, DERA, DHRS12, DKK3, DMTN, DUSP7, EIF1AX, ERG28, ETF1, FOSL2, GNAI3, GPR22, HEMK1, HNRNPH2, HOXA6, HPCAL4, HRH3, HTRA2, IL17RC, INPP5D, IPPK, IQCK, ISL1, KCND3, KIF22,
KLHL27, LDHC, LGI1, LOC100170939, METTL4, NOC2L, NPAS1, NPY4R, PDLIM2, PGM1, PKLR, PLA2G2E, PMM2, REEP4, RPAP1, SGF29, SORBS3, SPAG7, TAF1A, TRIM13, WNT7A, WSB2, XK

Down-regulated or lower (59):
EIF4E2, ENPP1, KRT12, CLDN7, CDC27, FGA, DPT, LMF2, RRP8, RNMT, CDC23, CDC14B, ASRGL1, TESK1, SPDL1, PLSCR2, HMGCR, ARHGAP25, DNAJC12, NPHS1, COL8A1, BAD, PLP1, ALDH7A1, ADH1B,
CDHR1, ESRRA, NPHS2, GMFB, CILP, DOCK6, KCNMA1, DHRS2, KRT13, LAMA2, PLS3, DCAF8, BTD, SMG7-AS1, ZNF329, FLJ42627, CCDC92, BCR, PLK1, ADCY2, AP1M2, ZNF821, IDH2, RITA1, CCL18,
POP4, RETREG2, CALU, SSBP2, COLGALT2, THAP11, CDKN2D, GAPDH, AKT1
